Organism: Homo sapiens
Source: Harmonizome dataset Carcinogenome Chemical Perturbation Carcinogenicity Signatures
Set type: small molecule perturbation
Association: gene-small molecule perturbation associations by differential expression of gene following small molecule perturbation
Measurement: gene expression by L1000 assay

Increased expression (30):
- NOTCH1 (notch receptor 1)
- STIMATE (STIM activating enhancer)
- GPER1 (G protein-coupled estrogen receptor 1)
- STAP2 (signal transducing adaptor family member 2)
- CHMP6 (charged multivesicular body protein 6)
- LCN2 (lipocalin 2)
- C2CD2 (C2 calcium dependent domain containing 2)
- TLR4 (toll like receptor 4)
- PEX11A (peroxisomal biogenesis factor 11 alpha)
- DCUN1D4 (defective in cullin neddylation 1 domain containing 4)
- HOXA10 (homeobox A10)
- STK10 (serine/threonine kinase 10)
- ARID5B (AT-rich interaction domain 5B)
- EPN2 (epsin 2)
- ADAT1 (adenosine deaminase tRNA specific 1)
- MAP7 (microtubule associated protein 7)
- CYCS (cytochrome c, somatic)
- SMARCD2 (SWI/SNF related BAF chromatin remodeling complex subunit D2)
- GATA3 (GATA binding protein 3)
- SGCB (sarcoglycan beta)
- EXOSC4 (exosome component 4)
- PLSCR1 (phospholipid scramblase 1)
- VGLL4 (vestigial like family member 4)
- NOTCH2NLB (notch 2 N-terminal like B)
- CEBPZ (CCAAT enhancer binding protein zeta)
- GINS2 (GINS complex subunit 2)
- TNIP1 (TNFAIP3 interacting protein 1)
- ADH5 (alcohol dehydrogenase 5 (class III), chi polypeptide)
- ARPP19 (cAMP regulated phosphoprotein 19)
- PRR11 (proline rich 11)

Decreased expression (21):
IARS2, LDHD, ST6GALNAC2, GNAS, SLC35F2, RAI14, FABP5, CCNB2, SLC7A5, WASHC4, SUPV3L1, TBC1D31, ACAA1, PPP2R5A, LSM5, ZNF274, NVL, RNF167, TMPRSS11D, NUCKS1, ACTR6

Gene list: CRCGN011_HEPG2_24H:P21
benzoin 9.95 um perturbation at 24 h in HEPG2 (Carcinogenome)
